CRCGN013_HEPG2_24H:G07
Homo sapiens, Harmonizome dataset Carcinogenome Chemical Perturbation Carcinogenicity Signatures

sodium-nitrite 41.0 um perturbation at 24 h in HEPG2 (Carcinogenome)

Set type: small molecule perturbation
Association: gene-small molecule perturbation associations by differential expression of gene following small molecule perturbation
Measurement: gene expression by L1000 assay

Increased expression (24):
HERC6, HLA-DRA, DCUN1D4, PPARG, E2F2, ADGRE5, CIAO3, NOSIP, PRR15L, NUDT9, JADE2, RRS1, SATB1, CD40, LCN2, IKBKE, EPHA3, IFIT1, NFATC4, TCN2, IFI44, CASP10, RXYLT1, MYLK

Decreased expression (24):
ADI1, MRPS2, DERA, SLC7A5, PPP2R3C, PCNA, DNAJA3, ST6GALNAC2, TLE1, EGF, WASHC4, UBE3C, FGFR4, ARID5B, MTA1, ASAH1, MAP7, LSM5, RFC2, CERS2, NUP85, PAEP, CASP7, OXA1L
